CPC020 MCF7 24H-flecainide acetate-10.0
Homo sapiens, Enrichr library LINCS L1000 Chem Pert

Set type: genes differentially expressed after treatment with a drug or compound
Resource: https://clue.io/

Up-regulated or higher (49):
- CYP2W1 (cytochrome P450 family 2 subfamily W member 1)
- RRP8 (ribosomal RNA processing 8)
- HSD17B11 (hydroxysteroid 17-beta dehydrogenase 11)
- FBXL12 (F-box and leucine rich repeat protein 12)
- STK10 (serine/threonine kinase 10)
- ARHGAP35 (Rho GTPase activating protein 35)
- PNP (purine nucleoside phosphorylase)
- C2CD5 (C2 calcium dependent domain containing 5)
- PTK2B (protein tyrosine kinase 2 beta)
- CBLL1 (Cbl proto-oncogene like 1)
- CYP2J2 (cytochrome P450 family 2 subfamily J member 2)
- PYGL (glycogen phosphorylase L)
- ARID5B (AT-rich interaction domain 5B)
- RBM15B (RNA binding motif protein 15B)
- FOXC2 (forkhead box C2)
- ACO2 (aconitase 2)
- HEMK1 (HemK methyltransferase 1, mitochondrial release factors N(5)-glutamine)
- ERLIN1 (ER lipid raft associated 1)
- GRID2 (glutamate ionotropic receptor delta type subunit 2)
- UBQLN2 (ubiquilin 2)
- DYRK2 (dual specificity tyrosine phosphorylation regulated kinase 2)
- PKP3 (plakophilin 3)
- GREM2 (gremlin 2, DAN family BMP antagonist)
- DZIP1 (DAZ interacting zinc finger protein 1)
- COL8A2 (collagen type VIII alpha 2 chain)
- DAPK1 (death associated protein kinase 1)
- TRIM13 (tripartite motif containing 13)
- AKR1C2 (aldo-keto reductase family 1 member C2)
- CCR9 (C-C motif chemokine receptor 9)
- ASRGL1 (asparaginase and isoaspartyl peptidase 1)
- IL16 (interleukin 16)
- SNCA (synuclein alpha)
- GUCY1B1 (guanylate cyclase 1 soluble subunit beta 1)
- BTF3P11 (basic transcription factor 3 pseudogene 11)
- EI24 (EI24 autophagy associated transmembrane protein)
- CD40 (CD40 molecule)
- ETV2 (ETS variant transcription factor 2)
- APOE (apolipoprotein E)
- GTSE1 (G2 and S-phase expressed 1)
- KRT5 (keratin 5)
- DNMT3L (DNA methyltransferase 3 like)
- USP14 (ubiquitin specific peptidase 14)
- MAIP1 (matrix AAA peptidase interacting protein 1)
- CRIM1 (cysteine rich transmembrane BMP regulator 1)
- ARHGAP12 (Rho GTPase activating protein 12)
- MEAK7 (MTOR associated protein MEAK7)
- ADH5 (alcohol dehydrogenase 5 (class III), chi polypeptide)
- GUCY1B2 (guanylate cyclase 1 soluble subunit beta 2 (pseudogene))
- CDHR1 (cadherin related family member 1)

Down-regulated or lower (8):
- EIF4EBP1 (eukaryotic translation initiation factor 4E binding protein 1)
- DKC1 (dyskerin pseudouridine synthase 1)
- DNAJC9 (DnaJ heat shock protein family (Hsp40) member C9)
- CADM4 (cell adhesion molecule 4)
- CYP1A1 (cytochrome P450 family 1 subfamily A member 1)
- PTPRF (protein tyrosine phosphatase receptor type F)
- TIMM17B (translocase of inner mitochondrial membrane 17B)
- DNAJC1 (DnaJ heat shock protein family (Hsp40) member C1)
